Er-464195-01 Inflammation-Related Genes Dss-Treated GSE98407 2
Mus musculus, Enrichr library RNAseq Automatic GEO Signatures Mouse

Study: GSE98407
Set type: genes differentially expressed between conditions of a GEO RNA-seq study

Up-regulated or higher (250):
1810065E05Rik, 2200002D01Rik, 6430548M08Rik, 9030619P08Rik, Abcg3, Abi3bp, Acadl, Adam23, Aebp1, AI607873, Akap12, Akr1b8, Ankdd1b, Anxa3, Anxa7, Apobec1, Apoe, Arl1, Art2a, Asb2, Atp10b, Atp12a, Atp6v0c, Azin1, B3galt5,
Bach1, Bcar3, C1s1, C2cd4b, C3, C4b, Ca1, Calm1, Capn13, Casp1, Casp7, Ccdc186, Ccdc88a, Ccl21a, Ccl8, Ccng2, Cd109, Cd4, Cd63, Cd68, Cdh11, Celf2, Cfp, Ch25h, Chgb,
Chmp5, Clip3, Cmas, Cnrip1, Colec12, Coq10b, Coxfa4l3, Cpe, Cpne2, Cpxm1, Csf1r, Csta1, Ctnnal1, Ctsb, Ctss, Cxcl12, Cxcl13, Dclk1, Ddr2, Dmbt1, Dram1, Dstn, Dusp3, Dynll1, Dzip1,
Ehd3, Epha7, Fa2h, Fabp4, Fam3b, Fbln1, Fcgr2b, Fcgr3, Fcna, Fgd5, Flnb, Fndc3a, Frk, Fxyd6, G0s2, Gcg, Gch1, Ggh, Gli2, Gm10053, Gm11545, Gm4202, Gna14, Gnai1, Gpnmb,
Gpr137b, Grem2, Guca2a, H2-Q2, Hal, Heph, Hpse, Hspa5, Ifi202b, Ifi203, Ifi27l2a, Ifi44, Ifit1bl1, Ifit2, Igsf5, Il13ra1, Il1rn, Insl5, Iqgap2, Ist1, Jcad, Kcnk6, Kctd12, Kif5c, Krt17,
Lama2, Laptm5, Lars2, Lgmn, Lpcat1, Lrch2, Lrrn4, Lypd8, Lyst, Lyz2, Mab21l2, Maf, Man1c1, Met, Mfsd6, Mgam2-ps, Mgat4c, Mgp, Misp, Mpdz, Mpeg1, Mrc1, Mrps6, Ms4a12, Ms4a4a,
Ms4a8a, Muc16, Muc17, Myl6, Myo1f, Myo5a, Ndn, Nipal1, Nostrin, Npy4r, Oas1g, Oasl1, Osr1, P2rx7, P4ha1, Pam, Parm1, Pcp4l1, Pde9a, Pdp1, Pip4k2a, Plac8, Pld4, Plod2, Plpp3,
Postn, Ppp1r14d, Psmb9, Ptafr, Ptn, Pmp22, Rab11a, Rab27a, Rab32, Rassf2, Reck, Retnlb, Rnaset2a, Rnaset2b, Rnf150, Robo1, Runx1t1, S100a6, S1pr3, Saa1, Saa2, Samd9l, Sat1, Scara3, Sdk1,
Sema3e, Sema3g, Serpina1b, Serpinb1a, Sirpa, Gda, Slc35b1, Slc44a4, Slc5a3, Slc8a1, Slc9a9, Slfn2, Slfn8, Smim15, Snap23, Sncaip, Spon1, Stab1, Stard8, Strip2, Sulf1, Sult1b1, Sytl2, Tac1, Tagln,
Tcf21, Tek, Tes, Tff3, Tgfbr3, Thsd7a, Timp2, Tlr7, Tmem50b, Tmod2, Tmsb4x, Tnfsf13b, Tph1, Trem2, Trim31, Tspan2, Tubgcp4, Txn1, Tyrobp, Upp1, Vcam1, Vti1b, Wnt2b, Zeb2, Zg16

Down-regulated or lower (250):
Acot1, Acvr1b, Ankle1, Anln, Arhgap11a, Arhgef26, Arhgef39, Ascl2, Aspm, Aurka, Aurkb, Axin2, Bend3, Birc5, Bsn, Bub1, Bub1b, Bzw2, Ccdc18, Ccdc34, Ccna2, Ccnb1, Ccnb2, Ccnf, Cd24a,
Cdc20, Cdc25c, Cdc45, Cdca2, Cdca3, Cdca7, Cdca8, Cdk1, Cdk4, Cdk6, Cdkn1b, Cdo1, Cdt1, Cenpa, Cenpe, Cenpf, Ces1e, Chaf1a, Chd7, Cip2a, Ckap2, Ckap2l, Cldn2, Cln6, Cobl,
Col6a4, Coq8a, Cps1, Cyp2w1, Depdc1a, Diaph3, Dlgap5, Dok7, Dtl, E2f3, Engase, Ephb3, Ephb4, Esco2, Espl1, Esr2, Etv4, Ezh2, Faah, Fam13a, Fancd2, Fbxo5, Foxa1, Foxm1, G2e3,
Gli1, Gm10182, Gm21596, Greb1, H1f1, H1f3, H1f5, H2ac10, H2ac12, H2ac13, H2ac15, H2ac20, H2ac4, H2ac8, H2ax, H2bc11, H2bc12, H2bc13, H2bc15, H2bc18, H2bc24, H2bc3, H2bc8, H2bc9, H3c1,
H3c10, H3c11, H3c13, H3c15, H3c2, H3c3, H3c4, H3c6, H3c7, H3c8, H4c1, H4c11, H4c12, H4c14, H4c16, H4c2, H4c4, H4c6, H4c8, Hells, HIST1H2AP, Hmga2, Hmgb2, Hmgb3, Hmmr,
Hnrnpa0, Hopx, Hpn, Impdh2, Iqgap3, Irf2bp2, Isyna1, Kcnq1, Kif11, Kif15, Kif20a, Kif20b, Kif22, Kif23, Kif2c, Kif4, Kmt5c, Knl1, Knstrn, Kntc1, Lbr, Lgr5, Lig1, Limk2, Lmnb1,
Lonrf3, Lrp4, Lsr, Mad2l1, Mastl, Maz, Mcc, Mcm7, Miip, Mis18bp1, Mki67, Mkx, Mlxipl, Msl2, Mycl, Myo7b, Ncaph, Neil3, Nop56, Npm3, Nsd2, Nucks1, Nuf2, Nup210, Nusap1,
Nxpe2, Pabpc4, Parpbp, Pbk, Pcdh17, Pclaf, Pde8b, Phf21b, Phgdh, Pif1, Pmf1, Pola1, Pold1, Polr1b, Prc1, Ptch1, Ptma, Ptpru, Racgap1, Rcc2, Rgcc, Rnf32, Rnf43, Rrm1, Rtkn,
Ruvbl2, Sdsl, Selenoh, Serinc5, Sgf29, Sgo1, Ska3, Slain1, Slc12a2, Slc34a1, Smc2, Smc4, Sord, Spag5, Spc24, St6galnac2, St6galnac4, Stil, Stmn1, Syn2, Tacc3, Tamm41, Tarbp1, Tent5c, Tiam1,
Ticrr, Timp4, Tk1, Tmem132c, Tmpo, Top2a, Tpx2, Trim28, Troap, Ttk, Ttc6, Ttr, Ube2c, Uck2, Usp49, Vars1, Vars2, Vgll4, Vtcn1, Xkr5, Zfp395, Zfp704, Zfp768, Zfp787, Znrf3
